Set: Atomoxetine
Species: Homo sapiens
Database: Enrichr library Proteomics Drug Atlas 2023
Set type: proteins whose abundance changes after treatment with a compound
Resource: https://www.nature.com/articles/s41587-022-01539-0

Up-regulated or higher (146):
RFXAP KBTBD6 UBE2F INPP5A PDE4A JAG2 CKM FSTL1 MKRN3 PM20D2 MTSS2 LRRC58 BMP4 UQCR10 ASCC1 SULF2 MYH15 PRSS12 ZNF302 WDFY3 MNT MKRN1 VGF SEC14L1 TMEM64
ZDHHC12 NECTIN3 RMDN2 TMEM128 HAUS7 UBTD1 DENND3 ADAT1 TCF19 INPP5J WDR54 DHFR SLC16A10 TIGD2 SERPINC1 CEP104 ALG14 EFNB2 MYPOP TSPAN3 NAP1L1 ATP2A1 GSTA1 TRAF3 OGDHL
SLC16A7 PCLO ARHGEF6 ARNT2 ZNF35 UBE2A ALKBH5 CEP57 GALNT10 ZNF740 NHSL1 STEAP1 CHST14 SEPTIN4 PLXND1 RCOR2 MIER3 EPM2AIP1 BCL2L12 TBC1D30 CPA4 FBXO33 HCFC2 CENPI KLHL42
AAMDC CBR3 SLC39A14 UPF3A SNCA FHIT APOB CAMK1D ATP9B YIPF4 HSPA1L GREB1 ATG4A PECR AGTPBP1 PPP2CA RILPL1 MPHOSPH9 ABHD18 VAMP4 TPGS2 SYT7 SCRN3 TOMM20 ETNK2
RAD51B INO80D TNFRSF6B HYKK REX1BD RAB29 ISOC2 RHOD WARS2 SLC6A17 PRKAA2 LAMP2 GOLGA4 ACAP3 CHRD ZNF430 CDK10 SLC4A3 CDK19 NPDC1 TMEM245 PAN3 ZBTB4 NPNT MT1F
TTC13 ALK MCRIP2 CD82 SLC25A39 RFLNB RNPC3 TBC1D12 BAIAP2 CHN1 ADGRL1 SNX24 MBTD1 SYTL2 SHFL AGAP1 GPRC5C SCD RAB26 SH3YL1 SLC25A17

Down-regulated or lower (142):
ADCK1, ADCY9, ADIRF, AGPAT2, AGPAT4, ANGPTL4, AP1AR, AP1S2, ARNT, ASAH1, ATP5PF, BAHCC1, CASP10, CBR1, CCNDBP1, CCPG1, CD40, CEP152, CLEC16A, CMC4, CNBP, CNTNAP1, CORO2A, COX10, CRELD1,
CRY2, DEPDC5, DISP1, DOCK11, DPY30, EED, ENO1, ERN1, FAM185A, FBXL15, FEM1C, FKBPL, GAS2L1, GIGYF1, GON7, GPN2, GTF2A2, HECW1, HERC3, HNRNPU, HPCAL4, HSD17B7, HSPA12B, HYPK, IER2,
IFT43, JPT1, KLHDC3, KMT2B, KMT2C, LIPH, LRRC46, MAN2A2, MAP2, MCFD2, MEST, MEX3A, MIF, MIGA2, MITD1, MKS1, MMP14, MSANTD2, MYBPC2, MYL3, NAAA, NAGS, NME6, NOTCH3, NPHP3,
NR1H2, NR4A1, NUDT6, OGG1, ONECUT3, OSCP1, PCSK6, PDIK1L, PIAS3, PIP4P1, PISD, PLA2G6, PMFBP1, PPME1, PPP2R2B, PPT1, PRAME, PRG4, PSEN2, PTMA, PWWP2B, RCOR1, RETREG2, RIC8B, RNASEH1,
RNF139, RUBCN, RUNX3, SARDH, SBNO2, SBSN, SDHAF3, SERPINE1, SERPINI1, SETD9, SGCB, SLC2A13, SPNS1, SRD5A3, SS18, SVIP, TBC1D13, TC2N, TDRD9, TET3, THUMPD2, TIMP2, TMEM101, TMEM132A, TMEM208,
TMEM41B, TMEM63B, TMSB10, TROAP, TSPAN33, TTLL4, TYRO3, UHMK1, WWC3, ZFHX4, ZMAT3, ZNF14, ZNF397, ZNF646, ZNF653, ZNF691, ZNF777
